Gene list: Dichlorvos-17 mg/kg in Water-Rat-Liver-3d
Species: Rattus norvegicus
Database: Enrichr library DrugMatrix
Set type: genes differentially expressed in rat or human cells and tissues after a compound
Resource: https://ntp.niehs.nih.gov/drugmatrix/

Up-regulated or higher (332):
Hal, Nit1, CES5, Ces1c, Acadvl, Prdx2, Hmgcs1, Pck1, Aox1, Atp5mc2, Ppm1b, Mst1, Lamp2, Orm1, Pon1, Cyp51, Echs1, Slc25a3, Cyp7a1, Dhrs3, Psmb3, Mrps16, Mat1a, Cebpa, Cisd1,
Slc38a2, Masp2, Cdkn1a, Rpl32, Tsku, Acta2, Got2, Acox1, Tmbim6, Zfp189, Pnrc1, Atp5pb, Cyp2c22, C4bpb, Rps15, Slc27a2, Slc6a13, Tm4sf4, Tsc22d3, Bzw1, Clpx, Arl1, G6pc1, Apoa5, Rps5,
Clec4f, Il6r, Mrps35, Stmp1, Rapgef5, Cops4, Fh, Rack1, Enc1, Apoa1, Apcs, Hypk, LOC679725, Pttg1ip, Emc3, Arl4a, LOC686139, Per1, Pnpla2, Tat, Dnase1l3, Cyp2j3, Pecr, C3, Nme1,
Dpyd, Copb2, Pfkfb1, Sumo3, Dmgdh, Fads1, Zfp354a, Stap2, Psmg1, Pdia4, Cyp3a23-3a1, Slc25a20, Psmc4, Itih3, Tpt1, Gck, Slpi, Dio1, Naxe, Tuba1b, Ctsl, Acy1, Tmem254, Litaf, Nudt4,
Herpud1, Sparc, Mgat4b, Sigmar1, Ca8, Hoga1, Plg, Csad, Serpina3n, Pnp, F5, Comt, Lcat, Isca2, Ppp1r3c, Ca3, Rpl10, Tcp1, Dpys, Mdfic, Abcc6, Rnaset2, Gstt3, Plekhf1, Tmt1a,
Polg2, Ip6k2, Cldn3, Pcyt2, Hmgcr, Mgst1, Rps3a, Higd2a, Pgcka1, Npm1, Cp, Map2k5, Serpind1, Calm2, Fah, Stradb, Fgb, Selenop, Vtn, F10, Abcb11, Cfi, Pgrmc1, Serpina11, Cpt1a,
Insig2, Trir, Cd302, Phpt1, Nt5e, Rdh16, Rheb, Dhtkd1, Ebpl, Pxmp4, Npc2, Dstn, Slc2a2, Hspb3, Sqor, C9, Atosa, Bsg, Nr1i2, Klf15, Gnai3, Gk, Tmem176a, Abhd14b, C4bpa,
Ldha, Akr1c14, Klf9, Cox5a, Idh3g, Gckr, Uqcrh, SULT1C1, Suclg1, Polg, Slc37a4, Eci3, Apoa2, Ugt2b15, Lipc, Gjb1, Eif3g, Ldhal1, Il1rap, Urah, Slc7a9, Upb1, Cpq, Bckdhb, Pts,
Retreg1, Rps6, Mtarc1, Tmed2, Hspa13, Pdk1, Slc22a7, Agt, Pah, Sult1e1, Scarb1, Vkorc1, Nop9, Sdc2, Mtch2, Sdhd, RGD1561181, Cyp4f6, Kynu, Serping1, Ebp, Myh9, C5l1, Hsd3b7, Pgk1,
Slc25a10, Sult2a1, Zfp36, Rpl10a, Gsta2, Ivns1abp, Tmem97, Eif4e2, Alb, Puf60, Acaa1b, Ube2g2, Cd63, Chka, Prdx1, Ang, Raly, Ctsc, Cdo1, Hp, H1f0, Ifrd1, Napa, Cox7b, Atp1b1,
Mrpl27, LOC498277, Gstm1, Fbp1, RGD1565889, Wbp1l, Acsl1, Ei24, Uox, Ehhadh, Cyp2c11, Slc25a25, Rab17, Hnrnpa1, Pdk2, Apoe, Acox2, Adh1c, Ndufb10, Itih4, Crot, Gdf15, Aspg, Vps33b, Atp5po,
Acads, Otc, Fmo5, Cpt2, Sccpdh, Khk, Srsf5, Hhex, Enpp2, P4hb, Gls2, Slc10a1, Adra2b, Clk4, Sds, Retsat, Slc38a3, Ctsd, Avpr1a, Arf5, Rnf5, Mfsd2a, Tmem14c, Klkb1, Cbs,
Azgp1, RGD1564906, Tpm4, Msmo1, Akr1d1, Hsbp1, Gabarap, Psme4, Adamtsl4, Hsd17b6, Ppp2r1b, Rpsa, Cyp3a18, Fabp1, Abcc2, Acadl, Serpina3m, Trap1, Pkdcc, Canx, Nedd8, Ephx1, Lurap1l, Dhrs7, Sod1,
Cpn1, Adtrp, Fmo3, Cth, Osbpl9, Papss2, Hibadh

Down-regulated or lower (268):
Yrdc, Apoc1, Rida, Rarres2, Glod5, Cope, Msl2, Sec23b, Atp5mc3, Notch2, Lias, Gamt, Spp2, Hspa5, Pdia5, Nr1h4, Adipor2, Tarbp2, Fabp7, Nme2, Fetub, Fbxo9, Prkd3, Ubl3, Rps10,
Rps17, Dcxr, Pabir1, Psmc2, Cul3, Slco2b1, Mpst, Rpl23, Luc7l2, Gucy1b2, Acaa2, Fkbp11, Sert1, Vps51, Shmt2, Rps19, Hspa8, Baat, Ccl6, Swi5, Usp5, Serp1, Cdh1, Psma2, Nlgn2,
G0s2, Etfb, Clp1, Mrpl32, Inhbe, Osgin1, Id3, Depp1, Cggbp1, Dram2, Lrp1, Prph, Rreb1, Serpina3c, Hao2, Mrps33, Septin9, Fam76a, Tmem205, Papola, Fam98a, Jade1, Slc25a30, Snx3, C5h1orf210,
Psmb7, Gnmt, C1qc, Mrps25, Esd, Smpd1, Cyp2e1, Cops9, LOC100910973, Cmbl, Nae1, Spcs3, Serpina10, Nipsnap3a, Tubb4b, Cxcl12, Gars1, Srd5a1, Wbp2, Pemt, Furin, Map4k3, Rbis, Psmd2, Haao,
Ndufs7, Msrb1, Mgat1, Krcc1, Pbld1, Pfdn1, Pcbp1, Pklr, Park7, Zfp36l1, Cideb, Fbxw5, Acly, Etnk1, Slc22a18, Slc19a2, Rfc1, Polr2i, Tsen34, Rexo2, Grpel1, Psma4, Txn1, Adora3, Uqcrc2,
Aadac, Stt3b, Mbl1, Kdelr2, Atp5f1a, Cd74, Lrpap1, Fem1b, Gdi2, Dusp11, Aldh3a2, R3hdm2, Baz1b, Hmga2, Rps20, Bri3, Hdip1, Cyb5a, Lamtor2, Pigr, Stac3, Kank1, Rsl1d1, Ndufb11, Zfand6,
Ndufa5, Fcna, Selenoh, Cxxc5, RGD1565157, Gc, Papolb, Afg3l2, Ugdh, Tmed10, Mal2, Rpl39, Prodh2, Ran, C13h1orf115, Bkgd, Cenatac, Tm9sf2, Rbp1, Fmo1, Pdia3, Ghdc, C2, Plbd2, Erlin1,
Vegfa, Urod, Mrps5, Fasn, Ankrd13c, Psme2, Cpeb4, Nfe2l2, Ndufb5, Uba2, Hrg, Atp5mc1, Grhpr, Tacr1, Shfl, Smad5, Cycs, Sf3b2, Tyrobp, Rbm8a, Ppa1, Itm2c, Taldo1, Psme1, Hnrnpm,
Akr7a3, Lsm5, Enpp3, Calm3, Hspe1, Inmt, Dgat2, Ndufb8, Nptxr, Popdc2, Rnase4, LOC682217, Tmed7, Cdipt, HSD3B, Hmgn1, Pacc1, Timm10, Mdh2, Ssna1, Hsd17b2, Ibsp, Rpl6, Gnpnat1, Selenof,
Lage3, Manf, Sdhb, C1qbp, Marchf6, Rnf128, C1h19orf12, Snw1, Larp4b, Hnrnpk, Helz2, Nfib, Cyp2c6, Tbca, Nnt, Tspan12, Psmb9, Tfrc, Creld2, Reep6, Cisd3, Selenow, Capn15, Id2, Asgr1,
Cox7a2l, Yipf1, Akr1a1, Plpp3, Tmem256, Sec11a, St3gal6, Cnot10, Stat2, Atraid, Arhgef19, Cyp1a2, Pef1, Glul, Rpl12, Nrep, Lman1, Ttn
